CPC007 A375 24H-BRD-K88198340-10.0
Homo sapiens, Enrichr library LINCS L1000 Chem Pert

Set type: genes differentially expressed after treatment with a drug or compound
Resource: https://clue.io/

Up-regulated or higher (136):
AASS ABCB6 ABR ADCK2 ADCY2 ADRA1A AKR1C2 AMOT ANKRD12 AP2S1 APOE ARHGEF3 ARL4A ASB4 ASRGL1 ATAD2 ATP2A3 AURKB BAP1 BNC2 BORA BTF3P11 BZW1 C11orf71 C2CD5
CAV2 CBLL1 CCDC59 CCDC6 CCL17 CCL25 CCND1 CCND2 CCNF CCR9 CD81 CDHR1 CDK4 CEP290 CEP97 CFDP1 CLEC4M CLN3 CNMD COL1A1 COPZ2 CRH CRISP1 DAP DCAF6
DDB2 DDX18 DDX31 DEXI DNAI2 DSTNP2 DTNA EDA ELAC2 ELAVL2 ENC1 EP300 ERG ESR1 ETV2 FAM174C FAM53C FAM90A1 FBXO9 FER FGF5 FOXC2 FSHB FUT1 GBE1
GFI1 GHR GJB3 GMPPA GNL3L GRIK2 HADHA HEBP1 HLF HOMER2 IGHM IL16 KIF1C KLHL26 LAP3 LDAH LOXL1 LSM14A MAGOHB MAPRE3 MATCAP2 MLLT11 MPIG6B NOSIP NR0B1
NR0B2 OR2J3 P4HA2 PAGR1 PMM2 POLD4 POLR1HASP PRCP PTK2B RAD50 RPS6KA1 SASH3 SLC27A3 SMC1A SMNDC1 STAT3 STXBP1 SYNGR3 TAF1A TBC1D9B TCERG1 UBE2C UBQLN2 VWA7 XK
ZNF512B ZNF821 ZNF839 ZNF84 ZNF93 ZNHIT1 ZNRF4 ZP2 ZPBP ZRSR2 ZZEF1

Down-regulated or lower (233):
HOXB8, TBC1D9, NPRL3, CTNNA1, HFE, DEGS1, WASF3, FERMT2, EIF5A, DLD, CCNC, COPE, ASGR2, OR10J1, TAF6, CTTN, PPARD, CAPRIN1, COL10A1, HNRNPC, ABCD1, DBN1, EPHA4, HBB, SHC1,
H2AC6, ARHGDIB, ARL1, CDC16, COX5B, SKP1, GFI1B, ASB1, NENF, GTF2A1, RAB11FIP2, CPSF7, PEBP1, IKBKE, ENPP1, PIGB, CTNNAL1, CIC, CD47, EID1, PTPN1, AP1M2, RGS5, CASK, PUS7L,
ASCC3, ANKRD27, ZC2HC1C, AP1S2, EIF4G1, CLEC7A, PHC1, ATP6V0A1, CD6, PRDM2, GABRA5, SPRING1, GPX7, CDK10, DLX4, RPA1, ARHGEF40, ACTB, CCDC88A, CDKL5, ENOPH1, CALM1, PKLR, APAF1, EYA2,
CDC14B, FGFR2, RPN1, SYNRG, GABBR1, SOX11, ADCY1, EBP, ANKRD13C-DT, PIK3R3, AP1S1, BCKDHB, CNTLN, CEP85, EGFR, FUBP1, CTSE, ANKLE2, CACNA2D1, AASDHPPT, NPEPL1, DNAJC1, AKT1, LSR, FRMPD4,
OXCT1, PTK2, FOXO3, ADAM5, COA1, ATP5MJ, RPL18, HROB, NPBWR2, ARHGEF10, IL27RA, ALDH6A1, CLN3, MIR9-1HG, CSGALNACT2, GK, ETF1, CYP2D6, CDKN2D, WNT7A, ECEL1, CCL18, LILRA6, CDC14A, C2,
IDH2, GNB3, PPID, TOP2A, FAM53B, ARSB, FZD7, CAPNS1, PTPRC, KCNN2, L1CAM, GNAS, FCAR, RREB1, PCM1, COL4A6, EBLN2, H2BC5, FAM215A, POU4F3, STAT5B, STAMBP, CHRNA4, EFHD1, IL1R1,
RRP12, HYAL4, DDR2, CADM4, TEDC2, ELMO1, GPR25, RADX, SACK1E, CD84, KCNK15, H2AZ2, CENPA, ACTR5, ARHGAP33, GCAT, COMT, ATP8B2, PRUNE1, NPAS2, ATP8B4, CACNA1I, CRYBB1, GUCA2B, CCDC33,
CD86, ELAVL1, INPP5B, ITGB5, ASF1B, COL5A1, TFDP1, UFM1, FRAT2, ATP6V0C, CLDN9, GPLD1, NRXN2, CSPG4, HES1, BEND5, CD1E, CEACAM5, CES3, CLDN11, DAXX, KHDC4, C2CD2, GRK3, CIAO1,
PSME2, INO80B, GMIP, KIAA0509, FRAT1, MYL9, ARMC8, GINS2, DUSP3, CDH18, WSB2, H2AC8, ALOX5AP, ACOT13, DEFB1, CDKN1C, PRKACA, APPBP2, BAD, RPL23AP7, PMP22, MTA1, KIFBP, ALDH3B1, DNAJB2,
REEP4, TIMM17B, GPATCH3, BTN3A1, FGF18, CNIH1, ANXA3, ARID1A
